Gene list: Methylprednisolone succinate_HCT15
Species: Homo sapiens
Database: Harmonizome dataset Tahoe Therapeutics Tahoe 100M Perturbation Atlas
Description: Methylprednisolone succinate perturbation in HCT15 cell line (Tahoe Therapeutics)
Set type: drug perturbation
Association: gene-drug perturbation associations by differential expression of gene following drug perturbation
Measurement: gene expression by RNA-seq

Increased expression (100):
- FAT1 (FAT atypical cadherin 1)
- HNRNPA2B1 (heterogeneous nuclear ribonucleoprotein A2/B1)
- TBC1D22A (TBC1 domain family member 22A)
- RAD51B (RAD51 paralog B)
- P4HB (prolyl 4-hydroxylase subunit beta)
- LRBA (LPS responsive beige-like anchor protein)
- PRELID2 (PRELI domain containing 2)
- DSCAM (DS cell adhesion molecule)
- YEATS2 (YEATS domain containing 2)
- CTNND1 (catenin delta 1)
- TENM3 (teneurin transmembrane protein 3)
- AGAP1 (ArfGAP with GTPase domain, ankyrin repeat and PH domain 1)
- TMTC2 (transmembrane O-mannosyltransferase targeting cadherins 2)
- KDM7A (lysine demethylase 7A)
- FHIP1A (FHF complex subunit HOOK interacting protein 1A)
- SLCO1B3 (solute carrier organic anion transporter family member 1B3)
- MED13L (mediator complex subunit 13L)
- RBPJ (recombination signal binding protein for immunoglobulin kappa J region)
- KIAA1217 (KIAA1217)
- ANKRD11 (ankyrin repeat domain 11)
- BIRC6 (baculoviral IAP repeat containing 6)
- NDRG1 (N-myc downstream regulated 1)
- SLC2A3 (solute carrier family 2 member 3)
- LPP (LIM domain containing preferred translocation partner in lipoma)
- ATXN1 (ataxin 1)
- ESYT2 (extended synaptotagmin 2)
- PFKFB4 (6-phosphofructo-2-kinase/fructose-2,6-biphosphatase 4)
- ERRFI1 (ERBB receptor feedback inhibitor 1)
- MYH9 (myosin heavy chain 9)
- AKAP9 (A-kinase anchoring protein 9)
- EEF1A1 (eukaryotic translation elongation factor 1 alpha 1)
- PLOD2 (procollagen-lysine,2-oxoglutarate 5-dioxygenase 2)
- KDM4C (lysine demethylase 4C)
- LMO7 (LIM domain 7)
- UACA (uveal autoantigen with coiled-coil domains and ankyrin repeats)
- OGA (O-GlcNAcase)
- PATJ (PATJ crumbs cell polarity complex component)
- PLEC (plectin)
- IFIT2 (interferon induced protein with tetratricopeptide repeats 2)
- MGAT5 (alpha-1,6-mannosylglycoprotein 6-beta-N-acetylglucosaminyltransferase)
- PGK1 (phosphoglycerate kinase 1)
- NUP58 (nucleoporin 58)
- SNX9 (sorting nexin 9)
- SPIDR (scaffold protein involved in DNA repair)
- HIVEP2 (HIVEP zinc finger 2)
- TRA2B (transformer 2 beta homolog)
- GOLGB1 (golgin B1)
- SPTBN1 (spectrin beta, non-erythrocytic 1)
- NCOR1 (nuclear receptor corepressor 1)
- PARP4 (poly(ADP-ribose) polymerase family member 4)
- RARS1 (arginyl-tRNA synthetase 1)
- UTY (ubiquitously transcribed tetratricopeptide repeat containing, Y-linked)
- PFKP (phosphofructokinase, platelet)
- PNISR (PNN interacting serine and arginine rich protein)
- HNRNPA3 (heterogeneous nuclear ribonucleoprotein A3)
- TEAD1 (TEA domain transcription factor 1)
- DHX15 (DEAH-box helicase 15)
- NBAS (NBAS subunit of NRZ tethering complex)
- CNOT1 (CCR4-NOT transcription complex subunit 1)
- DSPP (dentin sialophosphoprotein)
- RERE (arginine-glutamic acid dipeptide repeats)
- MARK3 (microtubule affinity regulating kinase 3)
- EXOC4 (exocyst complex component 4)
- TAF15 (TATA-box binding protein associated factor 15)
- TMED2 (transmembrane p24 trafficking protein 2)
- ENSA (endosulfine alpha)
- BCLAF1 (BCL2 associated transcription factor 1)
- BNIP3L (BCL2 interacting protein 3 like)
- RALGPS2 (Ral GEF with PH domain and SH3 binding motif 2)
- TENT2 (terminal nucleotidyltransferase 2)
- HELZ (helicase with zinc finger)
- AKAP13 (A-kinase anchoring protein 13)
- FNDC3B (fibronectin type III domain containing 3B)
- PHC3 (polyhomeotic homolog 3)
- WDFY3 (WD repeat and FYVE domain containing 3)
- ANXA2 (annexin A2)
- AVL9 (AVL9 cell migration associated)
- SMC4 (structural maintenance of chromosomes 4)
- PTBP3 (polypyrimidine tract binding protein 3)
- EMSY (EMSY transcriptional repressor, BRCA2 interacting)
- HNRNPU (heterogeneous nuclear ribonucleoprotein U)
- FHIT (fragile histidine triad diadenosine triphosphatase)
- MED13 (mediator complex subunit 13)
- ASAP2 (ArfGAP with SH3 domain, ankyrin repeat and PH domain 2)
- WWC2 (WW and C2 domain containing 2)
- ERO1A (endoplasmic reticulum oxidoreductase 1 alpha)
- SBF2 (SET binding factor 2)
- JMJD1C (jumonji domain containing 1C)
- NFAT5 (nuclear factor of activated T cells 5)
- SERTAD2 (SERTA domain containing 2)
- KIAA1328 (KIAA1328)
- MBNL2 (muscleblind like splicing regulator 2)
- BLTP1 (bridge-like lipid transfer protein family member 1)
- ERCC6L2 (ERCC excision repair 6 like 2)
- ZC3HAV1 (zinc finger CCCH-type containing, antiviral 1)
- SMG1 (SMG1 nonsense mediated mRNA decay associated PI3K related kinase)
- ITCH (itchy E3 ubiquitin protein ligase)
- PCM1 (pericentriolar material 1)
- BTAF1 (B-TFIID TATA-box binding protein associated factor 1)
- ARHGAP12 (Rho GTPase activating protein 12)

Decreased expression (100):
- GAPDH (glyceraldehyde-3-phosphate dehydrogenase)
- TMSB10 (thymosin beta 10)
- AHNAK (AHNAK nucleoprotein)
- UBC (ubiquitin C)
- RPS6 (ribosomal protein S6)
- EEF2 (eukaryotic translation elongation factor 2)
- FTL (ferritin light chain)
- TPT1 (tumor protein, translationally-controlled 1)
- HSPA5 (heat shock protein family A (Hsp70) member 5)
- RPL35A (ribosomal protein L35a)
- EIF1 (eukaryotic translation initiation factor 1)
- PABPC1 (poly(A) binding protein cytoplasmic 1)
- NPM1 (nucleophosmin 1)
- S100A10 (S100 calcium binding protein A10)
- RPS27A (ribosomal protein S27a)
- LOC112694756 (uncharaterized LOC112694756)
- ARL6IP1 (ARL6 interacting reticulophagy regulator 1)
- HSP90B1 (heat shock protein 90 beta family member 1)
- RPL18 (ribosomal protein L18)
- ATF4 (activating transcription factor 4)
- KRT8 (keratin 8)
- JUN (Jun proto-oncogene, AP-1 transcription factor subunit)
- PTMA (prothymosin alpha)
- MT2A (metallothionein 2A)
- HSP90AA1 (heat shock protein 90 alpha family class A member 1)
- RPL34 (ribosomal protein L34)
- RPS8 (ribosomal protein S8)
- RPL23 (ribosomal protein L23)
- EPCAM (epithelial cell adhesion molecule)
- EGR1 (early growth response 1)
- RPLP0 (ribosomal protein lateral stalk subunit P0)
- ENO1 (enolase 1)
- RPL8 (ribosomal protein L8)
- LDHA (lactate dehydrogenase A)
- ACTG1 (actin gamma 1)
- RACK1 (receptor for activated C kinase 1)
- RPS19 (ribosomal protein S19)
- PDIA4 (protein disulfide isomerase family A member 4)
- SCD (stearoyl-CoA desaturase)
- PKM (pyruvate kinase M1/2)
- SDC4 (syndecan 4)
- RPS24 (ribosomal protein S24)
- MIDN (midnolin)
- DDIT4 (DNA damage inducible transcript 4)
- PDIA6 (protein disulfide isomerase family A member 6)
- VMP1 (vacuole membrane protein 1)
- RPL19 (ribosomal protein L19)
- RPL32 (ribosomal protein L32)
- EIF4A1 (eukaryotic translation initiation factor 4A1)
- RPS15 (ribosomal protein S15)
- S100A9 (S100 calcium binding protein A9)
- RPL17-C18orf32 (RPL17-C18orf32 readthrough)
- IER3 (immediate early response 3)
- RPL7A (ribosomal protein L7a)
- RPS21 (ribosomal protein S21)
- RPL36AL (ribosomal protein L36a like)
- SEPTIN2 (septin 2)
- RPL36A (ribosomal protein L36a)
- HMGA1 (high mobility group AT-hook 1)
- RPS29 (ribosomal protein S29)
- ARID4B (AT-rich interaction domain 4B)
- TKT (transketolase)
- PDIA3 (protein disulfide isomerase family A member 3)
- LOC102724023 (glutamine amidotransferase class 1 domain containing 3B)
- RRBP1 (ribosome binding protein 1)
- RPS5 (ribosomal protein S5)
- TPI1 (triosephosphate isomerase 1)
- RPL4 (ribosomal protein L4)
- PCBP2 (poly(rC) binding protein 2)
- PHLDA1 (pleckstrin homology like domain family A member 1)
- FBXO11 (F-box protein 11)
- PTGES3 (prostaglandin E synthase 3)
- LMNA (lamin A/C)
- TPM4 (tropomyosin 4)
- HSPA9 (heat shock protein family A (Hsp70) member 9)
- VDAC1 (voltage dependent anion channel 1)
- PFN1 (profilin 1)
- IFITM3 (interferon induced transmembrane protein 3)
- RPS3 (ribosomal protein S3)
- CCT4 (chaperonin containing TCP1 subunit 4)
- RPL15 (ribosomal protein L15)
- YBX3 (Y-box binding protein 3)
- HLA-E (major histocompatibility complex, class I, E)
- EIF2AK1 (eukaryotic translation initiation factor 2 alpha kinase 1)
- KLF6 (KLF transcription factor 6)
- RPL37A (ribosomal protein L37a)
- RPL35 (ribosomal protein L35)
- RPS4X (ribosomal protein S4 X-linked)
- RAB7A (RAB7A, member RAS oncogene family)
- PNRC1 (proline rich nuclear receptor coactivator 1)
- S100A6 (S100 calcium binding protein A6)
- RPS14 (ribosomal protein S14)
- RPL26 (ribosomal protein L26)
- UBB (ubiquitin B)
- SPDYA (speedy/RINGO cell cycle regulator family member A)
- KMT2A (lysine methyltransferase 2A)
- PPP1CC (protein phosphatase 1 catalytic subunit gamma)
- SEC61G (SEC61 translocon subunit gamma)
- TMEM263 (transmembrane protein 263)
- HSPD1 (heat shock protein family D (Hsp60) member 1)
